# DDX56

Organism: Homo sapiens
Source: CM4AI KOLF21J CRISPRi Gene Perturbation Atlas, Harmonizome

Up-regulated genes (219):
TEX46, ALDH8A1, LGSN, SLC36A2, FOXO6, MT1M, LRRIQ4, SP2, UBA7, S100B, EFCC1, ASB15, MIXL1, FCGR2A, NPY, PRB3, MSLN, BCL2L15, YARS1, GOLGA6L7, HS3ST2, PRMT6, F10, UIMC1, PRAP1,
NRSN1, FABP1, C1QTNF9B, MOGAT3, CD300LF, SMIM23, GDPD3, PYGM, PCDHA3, SPAM1, THSD8, LHX8, SPHKAP, AP4M1, APOBEC2, MTNR1A, ALOXE3, PDILT, RRM2B, CPSF1, ALOX15, PDCD1, CSE1L, TOX4, RAB24,
VIT, SPAG8, CIROZ, SLFN12L, APBB1IP, CCDC177, SFRP5, NWD2, MRPS24, OVGP1, ZAN, ZNF541, HSD11B1, PHKB, SSTR3, TMEM276-ZFTRAF1, GOLGA6C, MOB3C, CARD14, TNNI1, PPP1R3C, HDAC8, BRD7, SLC5A9, AP3D1,
MUC21, PKLR, SPATA16, TLR3, MESP2, TMEM100, GPR149, CPSF4, UPP2, SMC5, MGAM, PCDHGB1, GSG1L2, BLNK, IL1A, NPIPA8, C5orf47, ARL14EPL, GLDN, C15orf62, PON1, CHCHD10, RBBP8NL, RHOG, LKAAEAR1,
RD3, P2RY13, LCA5L, NLRP14, GDF15, MYOCOS, STIM2, NEK8, LYST, ACAD9, CD248, DMRT1, TLR8, EIF3L, GCNT3, TALDO1, H2BW2, CFAP276, RSPH14, CTNND2, H2AC1, HACL1, CYFIP2, MAP6, PPP3R2,
SGK2, SBSN, CHRND, TIMD4, ARHGAP20, SP100, PLCZ1, IKBKG, IRGM, ESCO1, GTF3A, LRRC27, CROCC2, IL5, MINDY4B, UQCRC2, MPP4, OXER1, CIB4, CRY1, C1QTNF1, SCTR, TRPV6, OOSP1, EPCIP,
FAM107A, STK25, SPAG1, ZNF292, MYL7, TTL, CENPB, KISS1, GJA3, BNIP5, AZIN2, CHST5, SMPD3, CBFA2T3, GOLGA8N, LY6S, SLC26A9, SLC25A12, CFAP74, UTS2B, EFNA2, PNOC, HORMAD2, DNAJB2, SLFN14,
AMIGO1, WIPF2, NEK1, ALPK1, CER1, TMED6, RNF185, CIST1, GH1, CYBB, INCA1, KRT86, RGCC, SHC4, ARL13A, DNAJB12, MCMBP, PPP2R3C, WFDC13, CERKL, CAPN14, TF, WDR38, BMP5, GUCA1C,
DRC1, IGFL3, WDR75, ORM2, ACADL, ITGA10, ZNF25, TNFRSF13B, TRIM17, TDRD1, CAPN3, TCEA3, DBH, VSTM2L, UNC13C, R3HCC1L, GJA9, RTBDN, ATP6V1B1
